Differential Events Ipf Tissue GSE52463 1
Homo sapiens, Enrichr library RNAseq Automatic GEO Signatures Human

Study: GSE52463
Set type: genes differentially expressed between conditions of a GEO RNA-seq study

Up-regulated or higher (250):
AC159540.14, ALDH1A3, AMPD1, ANKRD36B, ANKRD36BP2, ANKRD36C, APOD, AQP5, ARID5B, ASPN, ATOSA, BCL11B, BHLHE22, BMAL2, BNC2, BOC, BRSK1, C1QTNF3, CARD11, CBLB, CBLN4, CCDC66, CCDC80, CCL5, CD27,
CD28, CD3E, CD69, CD79A, CDH2, CDH3, CDR1, CFH, CH17-60O17.7, CILP, CILP2, CLDN2, COL10A1, COL14A1, COL17A1, COL24A1, COL9A2, COMP, CPE, CPXM1, CRABP2, CXCL12, CXCL14, DCLK1, DERL3,
DGKA, DIO2, DNM1, DNMBP, DUSP4, DYNC2I1, ECM2, EDA2R, EDARADD, EPHA3, FAT1, FBLN2, FCGR2B, FCGR2C, FHL2, FLNC, FNDC1, FOLR2, GAMT, GCC2, GLT8D2, GNAO1, GSDME, HIVEP1, HIVEP2,
HOXC4, HPSE2, HR, HS6ST2, ICA1L, IGDCC4, IGF1, IGHA1, IGHA2, IGHG1, IGHG2, IGHG3, IGHG4, IGHJ3, IGHJ4, IGHJ5, IGHM, IGHV1-18, IGHV1-24, IGHV1-46, IGHV1-58, IGHV1-69-2, IGHV2-5, IGHV2-70, IGHV3-13,
IGHV3-15, IGHV3-21, IGHV3-23, IGHV3-30, IGHV3-33, IGHV3-43, IGHV3-48, IGHV3-49, IGHV3-66, IGHV3-7, IGHV3-74, IGHV4-28, IGHV4-34, IGHV4-39, IGHV4-55, IGHV4-59, IGHV5-51, IGHV6-1, IGKC, IGKJ2, IGKJ4, IGKV1-16, IGKV1-33, IGKV1-39, IGKV1-5,
IGKV1-6, IGKV1-9, IGKV1D-39, IGKV1D-8, IGKV2-28, IGKV2-30, IGKV3-11, IGKV3-15, IGKV3-20, IGKV3D-20, IGKV4-1, IGLC1, IGLC2, IGLC3, IGLL5, IGLV1-36, IGLV1-40, IGLV1-44, IGLV1-47, IGLV1-51, IGLV2-11, IGLV2-14, IGLV2-23, IGLV2-8, IGLV3-10,
IGLV3-19, IGLV3-21, IGLV3-9, IGLV4-69, IGLV6-57, IGLV7-46, IGSF9B, IKZF3, IL13RA2, IL1RN, IL2RA, INPP5D, IRF4, ISM1, ITGB8, ITM2C, JSRP1, KCNMA1, KCNN4, KDM5B, LAX1, LDB3, LDLRAD4, LRRN1, MFSD1P1,
MMP11, MMP16, MMP7, MT-CO3, NBPF2P, NHS, OGN, PAMR1, PAPPA, PCDH7, PCNX2, PCSK1N, PDCD4, PDE4B, PDE7B, PDGFD, PDLIM4, PIM2, PLTP, PLXDC1, PLXNA4, PPFIA2, PRDM1, PRKAA2, PRKX,
PROM2, PSD3, PTCHD4, PTGFRN, PTTG1P1, RGS1, RHOH, RNF150, RP11-55J15.2, RP11-712B9.6, RUNX2, SCARA5, SERPIND1, SERPINF1, SFRP1, SFRP2, SIDT1, SKAP1, SLAMF6, SMOC2, SNAP25, SP140, SPDYE1, SSC5D, SSPN,
ST6GAL1, STAT4, SULF1, SULF2, SYNJ2, SYTL2, TENM4, TENT5C, THY1, TMEM59L, TNFRSF21, TP53INP1, TRAF5, TRERF1, TSHZ2, TTC39C, TWIST1, WNT10A, ZBP1, ZMAT3, ZNF217, ZNF385A, ZNF385D, ZNF483, ZNF831

Down-regulated or lower (250):
ABC7-42404400C24.1, ACADL, ACOT2, ACSS2, ACTMAP, ACTR1B, ACVRL1, ADCK2, ADCY8, ADPRH, ADRB2, AJUBA, AMOTL2, ANAPC11, ANKRD1, ANXA3, ARFGAP2, ARHGAP29, ARHGEF18, ARHGEF26, ARMC6, ARMCX1, ARRB1, ASRGL1, B3GALNT1,
B3GALT6, B4GAT1, BCL2L2, BLTP3A, BLVRB, BTBD6, C1orf115, C1orf198, C8orf82, CA2, CALCRL, CARHSP1, CAV2, CAVIN3, CCDC85A, CD151, CDC25B, CENPB, CFL2, CHDH, CIAPIN1, CLCN4, CLIC3, CNTN6, COMTD1,
CRTAC1, CTNNAL1, CTNNBIP1, CYP51A1, DHCR24, DLC1, DUSP3, EBPL, ECEL1P2, ECHDC3, ECI1, EDNRB, EGLN2, ENSAP1, EPB41L5, ESAM, F11R, FAM167A, FBXL15, FCN3, FDPS, FLCN, FOXA2, FZD5, FZD8,
GALK1, GALNT18, GCOM1, GGTLC1, GIMAP6, GPD1L, GPRIN2, HACD1, HACL2, HAUS4, HDHD5, HHIP, HINT2, HMGCR, HMGCS1, HPCAL1, HPN, HSD17B6, HYAL1, HYI, ID1, ID3, ILRUN, IMP3, IMPA2,
IRX1, IRX2, ITLN2, ITPRID2, ITPRIPL2, JPH1, KCNG3, KIAA0408, LDHD, LDLR, LGALSL, LILRA1, LIMD1, LINC03040, LLGL2, LMTK1, LRATD2, LSS, MACROD2, MAFG, MAP2, MATN3, MBD3, MCRS1, MFN2,
MGLL, MID1IP1, MMS19, MPST, MS4A15, MTCH1, MTCL3, MTHFR, MUL1, MVD, MYZAP, NCAPH2, NEBL, NECAB1, NELFB, NIBAN2, NPR3, NR2F6, NUBP2, OCLN, ODC1, OXLD1, P2RY1, P3H2, PAPSS2,
PCK2, PCSK9, PDXK, PEF1, PELO, PEX5, PKDCC, PKN1, POGK, PPP2R5A, PRKCZ, PRSS8, PRTG, PSMA7, PTPN21, PUF60, PVR, PXMP2, RAB17, RAB32, RAMP3, RAPGEF4, RAPGEF5, RASSF7, RCC1L,
RDX, RGS3, RHOBTB2, RIMS4, RNF182, RNH1, RP3-403A15.5, RP5-862P8.2, RPS19BP1, RSAD1, RXFP1, S100A4, SDR16C5, SELENBP1, SFTA2, SH3GL2, SHE, SIVA1, SLC39A1, SLC39A8, SLC3A2, SLC44A2, SLC48A1, SLC6A4, SMAD6,
SMAD7, SNX17, SPRING1, SPRYD7, SREBF1, SREBF2, ST13P2, ST6GALNAC5, STARD13, STARD4, STARD7, STX3, STXBP6, SYDE2, TBL3, TEK, THAP11, THEM6, THOC6, TIMM13, TMEM101, TMEM125, TMEM139, TMEM141, TMEM160,
TMEM87A, TNNC1, TOR4A, TPRN, TRIB3, TSPAN13, TSPAN7, TSPO, TSR3, TUFT1, UBL4A, UBTD1, UNC13D, USP44, VARS2, VEPH1, VKORC1L1, VPS51, VSIG10, WDR83OS, WNT7A, WWC2, WWC3, ZBTB42, ZFAND2B
